Organism: Homo sapiens
Source: Enrichr library LINCS L1000 Chem Pert
Set type: genes differentially expressed after treatment with a drug or compound
Resource: https://clue.io/

Up-regulated or higher (66):
- IL1RN (interleukin 1 receptor antagonist)
- MPDZ (multiple PDZ domain crumbs cell polarity complex component)
- NIBAN1 (niban apoptosis regulator 1)
- COL3A1 (collagen type III alpha 1 chain)
- LHFPL6 (LHFPL tetraspan subfamily member 6)
- UCHL1 (ubiquitin C-terminal hydrolase L1)
- MEF2C (myocyte enhancer factor 2C)
- AGPAT1 (1-acylglycerol-3-phosphate O-acyltransferase 1)
- ID4 (inhibitor of DNA binding 4)
- TPP1 (tripeptidyl peptidase 1)
- ECM1 (extracellular matrix protein 1)
- ALDH1A3 (aldehyde dehydrogenase 1 family member A3)
- FHL1 (four and a half LIM domains 1)
- STC1 (stanniocalcin 1)
- SCPEP1 (serine carboxypeptidase 1)
- LGALS1 (galectin 1)
- TMEM45A (transmembrane protein 45A)
- IGFBP7 (insulin like growth factor binding protein 7)
- RAC2 (Rac family small GTPase 2)
- TSPAN4 (tetraspanin 4)
- TMSB15A (thymosin beta 15A)
- HLA-DMA (major histocompatibility complex, class II, DM alpha)
- CCL5 (C-C motif chemokine ligand 5)
- SFRP1 (secreted frizzled related protein 1)
- TF (transferrin)
- A2M (alpha-2-macroglobulin)
- CCN1 (cellular communication network factor 1)
- TSPAN7 (tetraspanin 7)
- RGCC (regulator of cell cycle)
- FST (follistatin)
- TRA2A (transformer 2 alpha homolog)
- SPRY1 (sprouty RTK signaling antagonist 1)
- NUPR1 (nuclear protein 1, transcriptional regulator)
- PLVAP (plasmalemma vesicle associated protein)
- GM2A (ganglioside GM2 activator)
- GPX1 (glutathione peroxidase 1)
- MAOA (monoamine oxidase A)
- MXRA7 (matrix remodeling associated 7)
- COL1A2 (collagen type I alpha 2 chain)
- CALD1 (caldesmon 1)
- RHOV (ras homolog family member V)
- TRIB2 (tribbles pseudokinase 2)
- PODXL (podocalyxin like)
- IGFBP2 (insulin like growth factor binding protein 2)
- HLA-C (major histocompatibility complex, class I, C)
- PRKAR2B (protein kinase cAMP-dependent type II regulatory subunit beta)
- GPNMB (glycoprotein nmb)
- DKK3 (dickkopf Wnt signaling pathway inhibitor 3)
- CSRP2 (cysteine and glycine rich protein 2)
- EIF5A (eukaryotic translation initiation factor 5A)
- RGS5 (regulator of G protein signaling 5)
- ADO (2-aminoethanethiol dioxygenase)
- FGFR3 (fibroblast growth factor receptor 3)
- FOLH1 (folate hydrolase 1)
- MSN (moesin)
- MYLK (myosin light chain kinase)
- IGHM (immunoglobulin heavy constant mu)
- PLAT (plasminogen activator, tissue type)
- PSMB9 (proteasome 20S subunit beta 9)
- PRAME (PRAME nuclear receptor transcriptional regulator)
- PTP4A3 (protein tyrosine phosphatase 4A3)
- MYH11 (myosin heavy chain 11)
- TCF4 (transcription factor 4)
- ADIRF (adipogenesis regulatory factor)
- PAMR1 (peptidase domain containing associated with muscle regeneration 1)
- PECAM1 (platelet and endothelial cell adhesion molecule 1)

Down-regulated or lower (32):
AKR1C3 ARID4B BASP1 BAZ1A CCNB2 CD24 DKK1 DNAJA1 DNAJB1 GATA3 GCH1 GPRC5A GRWD1 GYG1 H2AX HSPA8 INPP4B KYNU LTF MNDA NEFL NR2F2 NRIP1 RAE1 SPOCK1
SUV39H1 TFEC TJP2 TLR4 TNFRSF10B TNFRSF21 TYMS

Gene set: LJP005 MCF7 24H-CGP-60474-10
